Eyes Subfunctionalization Crx Evolution GSE129456 2
Mus musculus, Enrichr library RNAseq Automatic GEO Signatures Mouse

Study: GSE129456
Set type: genes differentially expressed between conditions of a GEO RNA-seq study

Up-regulated or higher (250):
Aarsd1, Abcb1a, Abhd5, Acp3, Acsl6, Adsl, Akr1c18, Alcam, Alg2, Alkbh6, Ankrd10, Ankrd13d, Anks1b, Arhgap4, Atox1, Atp5mf, Atp5po, AW209491, Bambi, Bloc1s2, Bscl2, Btbd6, Ca12, Ca5b, Camk2b,
Ccdc13, Ccnj, Ccs, Cdh18, Cdk5rap1, Cep19, Cgn, Chchd1, Cib1, Cldn20, Cops6, Cox5a, Coxfa4l3, Cpeb2, Crx, Crym, Cryz, Ctnnal1, CYHR1, Cytip, Dach1, Dcaf4, Dctn3, Dcun1d2, Dgkb,
Dhodh, Dhps, Dixdc1, Dlk2, Dnaja4, Dnase1, Gpt, Dpcd, Dpy19l1, Dpy30, Dynll1, Egln3, Elavl2, Eloc, Elp6, Emc1, Enpp1, Epb41l1, Ephb6, Erc2, Exosc7, Fam199x, Flrt3, Ftl2-ps, Gcnt1,
Gdnf, Get1, Glrx3, Gm10157, Gm14567, Gm20257, Gm42715, Gm4294, Gm8337, Gnb4, Gsdme, Gss, H2-D1, H60b, Hbs1l, Hebp1, Hoxa11, Hoxd10, Hoxd11, Hsf4, Hycc1, Ift22, Il15, Il7, Inka2,
Insl6, Katna1, Kcna4, Khdc4, Kif1c, Klhl41, Klhl8, Lcn2, Lias, Lmntd2, Lmo1, Lpcat2, Lzic, Mal, Mapk13, Mb21d2, Meak7, Mfap3l, Mien1, Morn4, Pfn2, Mrpl1, Mrpl21, Mrpl22, Mrps24,
Mrps27, Mrps31, Msx2, Mtmr7, Mtor, Ndufab1, Ndufaf6, Ndufb10, Ndufb8, Ndufb9, Nim1k, Nipsnap1, Notum, Npm3, Nsmce1, Nudt16l1, Nudt17, Ogfrl1, Ogg1, Ogt, Osbpl3, Osbpl6, Pam16l, Pard6g, Pbx1,
Pcnx4, Pdcd2l, Pdf, Pebp1, Pfdn1, Plpbp, Polr2g, Ppid, Ppip5k1, Ppm1l, Prmt2, Prps2, Psmb3, Psmc5, Ptbp2, Ptchd1, Ptpn14, Pttg1, Qpct, Rab27b, Rap1gap, Rassf7, Rb1, Rbx1-ps, Rdh10,
Retsat, Rgs9bp, Rnf11, RP23-179K7.3, Rpap3, Rpgr, Rpl23a-ps3, Rps13-ps2, Rxra, S100a6, S100a7a, S100a8, Scn5a, Sdhb, Sema3a, Serpinb6a, Skic8, Slc23a2, Slc25a14, Gda, Slc25a19, Slc5a8, Slc9a2, Smyd2, Snapc1,
Snapc5, Snrnp25, Spint2, Spout1, Stac, Stard10, Stmn2, Styx-ps, Sult4a1, Surf1, Synm, Taf12, Tas1r1, Tdrd7, Tex9, Tfap2a, Tfap2b, Thap12, Thsd7a, Thyn1, Tigit, Timm9, Tle1, Tmem132c, Tmem150b,
Tmem237, Tmem265, Tmem65, Tmem74, Tmem80, Tmod1, Tnfrsf10b, Trmt13, Tsfm, Ttc27, Ube2d-ps, Ube3d, Uchl3, Ufsp1, Ugt8a, Upk1a, Uqcc2, Vav3, Wdr3, Wrap73, Yy2, Zfp248, Zfp365, Zfp706, Znrf2

Down-regulated or lower (250):
Cenpi, Tk1, Kif14, Pcsk5, Ndc80, Tgfbi, Rad51ap1, Sgo1, Antxr1, Chaf1b, Slc7a5, Aurkb, Pclo, Cenph, Oip5, Nuf2, Ect2, Fancd2, Incenp, Pkmyt1, Epha4, Ptger4, Knl1, Dmpk, Pbk,
Pck2, Diaph3, C1qtnf3, Rad51, Serpinb6b, C1ql3, Gcnt2, Zwilch, Kcne4, Itga8, Pola1, Fanci, Arhgap42, Shisa6, Gm2606, Sv2c, Gm9830, Mns1, Pde3a, Ccna2, Ska1, Ptn, Dpt, Esco2, Gas6,
Gm16485, Heph, Mmp2, Nectin2, Nkain3, Ecscr, Lmod1, Ckap2l, Brca1, Smc2, Apoe, Thsd4, Hmgb2, Ccn4, Rab3c, Ptprz1, C1qtnf7, Asf1b, Ercc6l, Flt1, Atp2b4, Slc6a9, Mms22l, Gpr176, Galnt17,
Ch25h, Frat2, Pamr1, Irag1, Sh3bgr, Tcf19, Fbxo5, Igfbp6, Efcab11, Pclaf, Cthrc1, Tmem260, Htra3, Clca3a1, Mgll, Adh1, Zic1, Zfp36l1, Cdca5, Pgr, Scg2, Mdga1, Depdc1a, Atad2, Sfrp4,
Usp53, Dhfr, Prc1, Neil3, Ncapg2, Adam12, Serpinf1, Tmem86a, Ckap2, Cdca2, Myh11, Synpo2, Stil, Fermt2, Exo1, 1700009N14Rik, Ctla2a, Mylk, Ncapg, Shox2, Syde1, Cdh8, Ticrr, Tmem132a, Hoxc10,
Mad2l1, Cenpm, Il1rn, Rbp1, F3, Tpx2, Sack1d, Hoxc8, Kif4, Kif20b, Col4a2, Fignl1, Hoxc13, Mcm5, P4ha3, Adcy1, Cdk2, Crispld2, Lig1, Sorbs2, Serpinb6c, Rpl19-ps11, Plcl1, Galnt16, Adam23,
Zbed6, Sgo2a, Kcnj15, Mmp17, Fanca, Nusap1, Bub1, Ncapd2, Zic4, Gabrb3, Tnfsf18, Slc43a1, Chaf1a, Syt13, Melk, Slfn9, Akap13, Ncaph, Actg2, Bcat1, 4930579G24Rik, Gngt2, Pdzrn3, Mybl2, Adrb1,
Sprr2k, Erfe, Trim59, Cdk1, Lbp, AA414768, Serping1, E2f7, Csrnp1, Clspn, Fmo2, Mfap2, Kntc1, Col4a1, Kcnj8, Siglecg, Tmem252, Ttk, Scube2, Sema5b, Mki67, Mxd3, Sfrp1, Zfp36, Kif11,
Prr11, Spry1, Mcm10, Rrm1, Psip1, Ccn2, Pygb, Wscd2, Lpl, Mis18bp1, Pde3b, Heg1, Pole, Fbxo32, Polq, Top2a, Kif15, Pcyt1b, Tnfsf15, Amd-ps3, Zim1, Epha1, Chtf18, Pde8b, Brip1,
Gvin-ps5, Ifi205, Htra1, Dlgap5, Adamts15, Mchr1, Cadm3, Spc24, Ccne1, Thbs2, Cdca3, Plk4, Mcm3, Shcbp1, Asns, Fxyd6, Kif26b, Spag5, Nr4a1, Serpinb9b, Vcan, Scarf2, Nkd2, Fam111a, Uhrf1
